PHC3
Homo sapiens, Harmonizome dataset LINCS L1000 CMAP CRISPR Knockout Consensus Signatures

polyhomeotic homolog 3 (Drosophila).  (NCBI Entrez Gene Database, 80012)

Link: https://ncbi.nlm.nih.gov/gene/80012
Set type: gene perturbation
Association: gene-gene associations by differential expression of gene A following perturbation of gene B
Measurement: gene expression by L1000 assay

Increased expression (250):
XIC SRC SERPINA1 MYRF STC2 SLC7A5 TRIB3 DKK1 PLXNB2 PXDN SLC7A11 SERPINB2 AMIGO2 UCHL1 TNFRSF10B KRT18 SLC3A2 AMOTL2 CHAC1 LIMCH1 DEFB1 KRT81 GATA6 TNS3 INAVA
PLAAT3 S100A12 TFPI2 ALDH1A1 ATF3 GNG11 IKZF1 NID2 BICC1 WT1 SLC75A1 CLU VEGFA G0S2 VTCN1 JAG1 RRBP1 CXCL10 COL11A1 DNAJA3 SLC7A7 TNFAIP2 ADM PEG10 KRT7
PLIN2 WARS1 SLAMF7 HBEGF SIK1 STIP1 ABHD4 ANKRD11 MN1 GSTP1 ASNS SCGB2A2 ZBED2 SULT1C2 SMAD3 CDKN1A HMOX1 CDH11 DDX21 ACADVL SMAD7 SCGB1D2 ALCAM LAMP1 KLK11
FOLR1 KRT23 TCTA ADGRG6 CHD4 KLK10 ALDH3B1 UBR4 DAPK1 PCK2 KRT8 RUNX3 LOXL2 ADD3 CXCL11 EML3 MYH9 NLRP2 NVL EFHD1 KLF2 TUBA4A NXN EPHA2 CST7
PCNA DTX4 LCN2 SULF1 JCAD ZEB2 BMP2 CLIP2 KDM6A CD40 PMM2 KRT14 BTF3P11 CHST15 DNAJB2 ARHGEF2 HSPA9 SDC4 DSP LONP1 MET KRT17 GADD45A GLS GALC
VNN1 DYNLL1 ACTN1 ALB NOP56 PSMD2 PIP ANXA3 OLFML2A FTH1 CASP10 IL32 NKG7 SIRPA AUTS2 TMPRSS4 GAB2 NUMA1 HSPA5 NPIPA1 CYBB PRKD2 CYP4B1 SCGB2A1 ARAP1
RNASE1 DSE SERPINH1 EREG AP3D1 SAFB ARNT2 LDOC1 PPIF IL7R PRKCSH OXTR NSFL1C INHBA PIEZO1 SLCO4A1 DOCK10 VPREB1 POU2AF1 MAP4K4 CYB5R2 GTPBP2 KIAA0930 COL5A1 PPFIBP2
NCF2 YARS1 RBM26 JUP CARD10 AHSA1 IDH3B ATP9A PKD1P1 OGT RBCK1 SLC4A2 DDX3X GRK5 JMJD6 AXL LARP6 GSDME PLXND1 SOX9 ZFAND5 SLC2A6 GARS1 COL16A1 MALT1
FN1 PLCXD1 B4GALT5 PPFIA1 GLG1 KCNE4 FBXO2 TXLNA TALDO1 USP47 SLC38A1 KDM5A INPPL1 MSLN CSF1 TRIM16 BRD4 NUCLEOLIN NEK9 FLII EXT1 CTNND1 ACO2 EPS8L2 SIRT3
PLLP KEAP1 MORC2 PROM1 FAM193A ALDH2 LRRC15 PDGFC HSD17B14 PWWP3A KLRK1 GABRE CPB1 BST1 S100A11 TIMP2 CSF2RB PLK2 SPR TGFB2 KLK5 MID1 CD72 USP11 FNDC3B

Decreased expression (250):
SERPINF1 RPS4Y1 CHP1 PLA2G2A SELENOP CXCL14 MAOA MGP RGS10 TXNDC9 PSMD10 SKIC8 GPM6B LXN PLN SPARCL1 FXYD3 TMEM158 SFRP1 SRPX FABP7 CNR1 MYH11 NETO2 ZNF589
TMT1A MOXD1 DMAC2L AMD1 SORBS1 DES MS4A6A F12 ACYP2 SPTSSA CD59 SSR3 CHRDL1 TNFSF10 RPA3 S100A7 KDM5D TNC CNN1 LMO3 RUBCNL ACTG2 MEF2C NUSAP1 COL15A1
GDE1 PRKAR2B HOXA10 CETN2 SPON1 FAM162A PRR7 CDH3 MREG ADH1B PTTG1 CEP15 RPL36 LTBP1 TFDP1 PCOLCE2 SERPINB4 SATB2 YEATS4 GSTA4 MAP2K6 ATG5 SPINK5 RAB4A RNF14
SSX2IP HPRT1 FAR2 SCAMP1 NPTX2 EIF1AY PLP1 HIGD1A NDN GNG10 MED21 TBP TAF9B PITPNC1 RPL36AL STOM TMEM168 PSME1 RAMP1 NEFH NEBL SUB1 GPD1L AMDHD2 CASP2
MAN1A1 CADPS2 GPNMB FCGBP PPP2R3C RLIG1 ADI1 LSM2 EDN3 PPP1CB PAGE4 NRN1 LIPT1 CNOT8 DCXR POSTN HMGN4 APOC2 HOXA11 UQCRC2 FKBP5 COL21A1 IGFBP5 PCP4 MSMO1
TSPAN1 REEP5 CRYL1 TPGS2 TMEM45A PPIC ECI2 NPTX1 PDK3 BCAP29 VSNL1 MT1E GTPBP8 MRTFB RPRD1A SELENOT WASHC3 TTC1 CAND1 POLE2 NPM1 UBE2N STEAP1 PEX2 SH3BGRL
ZNF106 PRDX2 BAG2 CD302 SLC6A15 ADGRL3 EAPP SERPINA3 PDK1 SORD COMMD10 UBE2E3 THOC7 PLTP SFTPB CHEK2 HOXA5 COPS4 KCNN2 FABP1 SLC15A2 TYRP1 GAP43 SNAP23 MOCS2
SINHCAF PAQR3 ANGPT1 SLC26A2 OSGEPL1 NMD3 MT3 SELENOF TMEM14B OIP5 LYRM4 PIAS2 KRT20 IL33 TUBD1 HLA-DPA1 CACNB2 MRPL42 ISG20 GRB14 ARPC3 TMEM14A CD164 CCL14 S100B
MRPL36 ITGB3BP ELOVL2 AOC3 SH3GLB2 ESD SKAP2 NPY1R MAD2L1 A2M C1R SFTPA2 PDCD2 SOBP SGPP1 LOC283683 NELL1 COPS7A ASH2L ENSA TMEM267 CRIPT MRS2 GGH PPP1R2
CNIH3 TMX1 YIPF5 ACP6 SIDT1 IDH3A CENPU PYCARD MED7 RPRM ASNSD1 MAT2B PSMA3 TSPAN13 CH25H LYVE1 H2AC25 SMPDL3A CCNE2 NUDT6 PDCD10 NUDT2 PIGB TRAPPC3 UBE2E1
